Organism: Homo sapiens
Source: Enrichr library LINCS L1000 Chem Pert Consensus Sigs
Set type: genes differentially expressed after treatment with a drug or compound
Resource: https://maayanlab.cloud/sigcom-lincs/#/Download

Up-regulated or higher (247):
KRT20, PKP2, RBP4, CDC20, WASHC4, CSTB, SPATS2L, IRS2, PHYH, MFAP5, AK4, COLEC12, DNM1L, EIF5A, IFRD2, FOXO1, SLC39A4, TMEM176B, IL32, IGF2BP3, FAP, FAR2, EGR2, TXLNA, SAMD4A,
ABLIM1, ESRP1, DACT1, PIM1, TMOD1, RBPJ, LAMA2, DLK1, PRMT1, GFPT2, LOXL1, KRT8, EGR1, NAP1L3, GABRE, HIGD1A, GPX1, F13A1, LAMC2, ASAP2, ALDH1A3, PHLDA1, PCOLCE2, ISLR, SERPINF1,
TMT1A, LAMB3, S100A10, AHSG, HSPA6, IL13RA2, CHCHD7, UBL3, CBR3, TKT, TUBB, KLK6, SRSF1, DDIT3, SOD2, COL6A3, HMGB2, FOXD1, TGFBI, MT1X, ZNF91, INHBA, VEGFA, ANO1, PI3,
C1R, PLS3, PSAP, RNASET2, ZBED2, FBXO11, RARRES2, EPCAM, PEG3, MAN1C1, FIS1, FCGBP, SCG5, GAP43, UCHL1, THBS4, TFF1, MPPED2, PLTP, NUPR1, SCD, EIF1B, SEC61G, THBS1, ASPN,
CLEC11A, LOX, SFRP4, NRCAM, SPRY2, AEBP1, ESD, S100P, AHNAK2, SERPIND1, ZNF706, P4HA2, MMP3, APOA1, AKR1C1, PTX3, TEX10, SERPINA1, PALLD, ALDH1A1, FBN1, IGFBP5, RIOX2, ACKR3, UPP1,
LRP1, PCSK5, DTNA, APOA2, CEACAM5, TNFRSF12A, SRPX2, USP7, DCN, SQSTM1, CTSB, LMO4, SLC2A1, CDH1, PDGFRL, CD99, MMD, CTSK, CDO1, ECM2, COL10A1, HMOX1, DHRS2, DSP, RAB25,
MAFB, LBH, AKR1C2, COPZ2, ADAMTS5, CCL20, PHF11, CEBPG, TFF3, IQGAP2, SERPING1, PCDH9, ZFP36L2, TAGLN2, COL9A3, RELB, PKIA, PDIA3, ARPC1B, MMP1, TENM4, NPIPB3, CD9, MXRA7, MAPK13,
DPYSL2, PAN2, JAM3, VDAC1, THBS2, PLOD2, NSDHL, COG5, CALB1, IKZF1, PLAG1, OGN, ZNF165, RRS1, LTBP2, KLF6, RAMP1, KRT19, TF, MARCKS, COL14A1, CCNB1, MFAP4, PLA2G2A, IGFBP3,
VCAN, TIMP3, FXYD3, IL1B, ASS1, IL17RB, ALB, SORBS1, SPRED2, BIK, HERPUD1, CLDN7, CHI3L2, EMP1, GPI, ANXA5, RAD23B, ITM2A, ITGAV, S100B, DPT, HEPH, LHFPL6, MMP11, CD3D,
BAG2, TWIST1, DKK3, LCK, NDRG1, HILPDA, JAM2, C1S, SQLE, TPST1, UGP2, PCOLCE, GOLGA8A, COL15A1, IGFBP6, OSR2, PHLDA2, LYN, FXYD1, SLC16A1, RUBCNL, PLPP3

Down-regulated or lower (246):
CYP4B1, ROGDI, FOXC1, ENPP4, ORC1, NRGN, AKAP7, TMSB15A, PTPN3, CTSO, SDS, PDZK1, ATP10D, HLA-DOB, PLXNC1, GAD1, COL4A5, CD74, DMBT1, SUSD4, PTGS2, HSPA8, FOSB, CD40, S100A8,
WFDC1, ABCC4, PLAC8, RNASE1, FASTKD5, CTNND1, NEO1, KRT81, LRP2, PTPRT, SLC17A1, ITGA3, SLCO4C1, BDNF, PLA2G4A, EAF2, SIK1, CLC, PLEKHA5, HS2ST1, ERBB2, PRTN3, GAS1, FKBP4, EHD3,
AGTR1, PDE4B, HSDL2, CPB1, SCGB1D2, HOXC10, UGCG, SLAMF7, NECTIN3, ITPRID2, ETF1, BBOX1, METTL9, CSNK1A1, TCIM, SRGN, VAMP2, SLC17A7, PPP1R3C, MN1, S100A9, G3BP1, NNMT, QDPR, MBOAT7,
NDNF, EDRF1, SFTPC, SUCO, SLC22A4, ANOS1, FBXO28, RXYLT1, DNAJA3, PAK1, SNAP25, HSPA13, NTS, CRIM1, PLEKHM1, ELANE, JAG1, IPO13, FLRT3, SEZ6L2, SH3BGRL, PRPF4, PGRMC2, SCGB1A1, LTF,
YWHAE, MGAM, GALC, PKP4, DIPK1A, CBR4, ADGRG6, LY75, CKAP4, KAZN, BCAM, HMG20B, OBSL1, SLC17A3, IFI44L, RAB13, LDOC1, TNIK, RAPGEF5, SRC, CXADR, ASB13, ALDH4A1, SFTPD, AGRN,
TBC1D9, ASRGL1, NUDT9, DUSP5, TLR3, ALDH8A1, GRB7, SERPINI1, DNAJA1, TFAP2A, DLX5, DAPK1, CENPB, CDCA4, DCTN3, CLEC2B, GJA1, GBA3, HBD, JCHAIN, MEST, HOXD1, SSBP3, TFPI2, PDE4D,
SLC3A1, MAP7, CTBP2, RTN1, IRX5, ZBTB20, FXYD2, CRABP2, SLC37A4, WIF1, FRZB, NPTX2, CASP2, EZR, PIGB, PXMP2, BTG3, SLC15A2, CHMP5, KCNJ15, CITED2, CASP10, CAMP, HSPA4, AQP3,
SLC47A1, ITGA8, DCAF10, FCGR3B, GLCE, FGFR3, CDS2, TACSTD2, SLC4A4, TFEC, ATN1, DEFA4, LAMP3, RPS4Y1, ALOX5, CSGALNACT1, CD38, SSX2IP, STX3, SLC34A2, CPA3, NXN, LXN, PRAME, COPS7A,
BASP1, NR2F2, TNFSF10, GBP1, GPC4, TGFB1, ISYNA1, MAMLD1, ZBTB18, NLK, HEY1, GSTA1, GSTM3, S100A12, PTPRK, IFI44, LGALS2, THBD, SPON1, NR4A2, CCP110, PBLD, PRG2, SGK1, DKK1,
TIMM17B, PHIP, TOB1, GMCL1, GALNT14, AZU1, IDO1, PAPSS2, ARNT2, KRT13, SLC26A2, HMGN3, CXCL1, DUSP4, C4BPA, VTCN1, P3H2, ABCD3, MPO, EDNRB, FCN3

Gene list: P-22077
